Set: SARS-CoV_24Hour_23935999_GSE47961
Species: Homo sapiens
Database: Harmonizome dataset GEO Signatures of Differentially Expressed Genes for Viral Infections
Study: GSE47961
Link: http://www.ncbi.nlm.nih.gov/geo/query/acc.cgi?acc=GSE47961
Set type: virus perturbation
Association: gene-virus associations by differential expression of gene following viral infection
Measurement: gene expression by microarray

Increased expression (300):
ABCF3, EXOSC8, ARID4B, GTPBP8, ZFAND2B, MRFAP1L1, HAUS8, SRXN1, LOC100507217, ADORA2B, TALDO1, CCDC59, IKZF2, HNRNPU, DTNBP1, CD55, PQBP1, EGR1, SHLD2, ESRP1, AHCTF1, SNRPA1, EYA2, FN3KRP, UTP20,
ARF6, TMEM37, TMEM25, ARPC4, GPANK1, GALT, FASTK, SOX2, EEF1E1, HACL2, PPIP5K1, CSRNP1, SYF2, RBBP6, ECHDC1, TMUB2, TTC39C, KIN, GTF3C6, IER2, BCL6, HDAC1, HES1, NUDT16, RPS2,
PFDN6, HP1BP3, SH3BP5, NOL7, SLU7, MRPL46, SPRYD4, PDCD2L, STUB1, FES, SLTM, SMAD1, MPST, MAT2B, GATD3, YPEL2, TGFBRAP1, SZRD1, TLE2, COLQ, ZNF276, SRSF3, MEIS2, LIN7C, RPS17,
MT1E, CHAC2, FOS, ZNF256, NOP53, ATP9B, ATP6V1E2, MDC1, BCL10, FUT1, ATP23, OXR1, NUP88, PTGR1, NXF1, NDUFB8, TRIM4, TNRC6B, POMT1, EEF1B2, CPEB4, CLIC1, GPR143, DNAJB12, TTC6,
RSF1, PGBD2, TRMT2B, SNRPD1, SDF2, NAPG, CBX3, ZCCHC8, SFT2D1, SPIN2B, MBD3, MAFG, MAP3K14, CHMP1B, RANBP9, CDKN1B, ERP29, CDV3, SAPCD2, LOC493754, KRI1, TMBIM4, ADAR, EMG1, CHRAC1,
METTL14, USP36, TYW1, NR1H3, PPP4R2, PVALB, CHCHD7, PLAG1, DARS1, WHAMM, RAB24, GNG10, MTHFD1, RCL1, RPS5, UBE2L3, ARL4D, ANKRD12, MED19, RPL12, TBCC, FAM204A, DCPS, PSMD4, GSS,
NR2F2-AS1, NSD2, CYP4F8, MRPL43, ABCB6, CPT1B, ZXDC, HBEGF, WAC, KCTD6, XXYLT1, DDB2, ARHGAP24, CDC42EP2, ZNF37BP, INPP5K, CRTC2, UBIAD1, LSM7, FOXO1, HPCAL1, GSR, TLCD5, PRDX1, VPS16,
FBL, NSMCE4A, SYT15, GCA, NFIL3, AIP, GTF2F2, DNPEP, BAZ2A, PSPC1, TAB2, KRTCAP3, LIAS, GEMIN5, MSL2, PLCXD1, XPA, ZNF292, EAF2, FDX1, CTNNBIP1, TSR2, RPL4, ARSJ, ITPA,
TMUB1, KIF5B, GBF1, TRAPPC6A, INTS9, RAB35, KMT5A, MIER1, TXNL1, PAN3, DCAF11, SLC25A32, RPS6KA4, C4BPA, ARIH1, DHRS7, CERK, CDC42SE2, SCHIP1, ZFP91, EEF1D, EEF2, AVEN, XRCC6, TOE1,
NSMCE3, NECAB3, SLC23A3, HMBS, UBE2MP1, MITF, MAP2K4, TCF4, NGDN, SRRM1, UBE2K, PPCS, NSUN4, TIGD3, HMGB1, KCTD9, MAPK1IP1L, PARL, OSBPL5, ELAC1, UIMC1, PPP3CA, SNORA70, EXOC6, NOP58,
COG4, DCLRE1A, ATP6AP1, MRPL3, MTRFR, VEGFA, RALY, COMMD2, SDF2L1, FAM131A, SECISBP2, HSD17B7, H4C9, DKFZP586I1420, DPM1, HEMK1, ARL5B, DCP1A, MRPS28, RPLP2, HIVEP3, PSMD12, MEF2C, DEXI, ALDOC,
MCM3AP-AS1, MRPS24, MRPL58, APOOL, EIF2B5, LOC100505502, CLCF1, FHIT, BDNF, ZDHHC24, TIMM29, RACK1, DNAJC4, SEC22A, PMVK, MRPL23, TMEM9B, KRR1, ZWILCH, PTK6, HNRNPK, ZNF219, WWTR1, RBM25, ZCCHC2

Decreased expression (300):
ITGAV, MRPS10, FNDC3A, ITGB8, MPZL1, CNOT6, YEATS2, RUFY2, ARFGEF3, ABCF1, LRRC59, PPP4R1, CTSB, FBLL1, MPV17L2, HOOK3, ZNF587, ARMC10, CTSF, COPA, SERINC3, KRT10, TMEM154, RTL6, CAST,
GMNN, NCDN, APTX, MXD4, GSDME, ZFC3H1, SERPINB6, GTF3C4, PKIA, DOP1B, TBL1XR1, AP4E1, VTI1B, TRIO, SESTD1, HSPD1, PHLDB2, ZDHHC7, DYNC1LI2, ZHX3, ACSL3, OSTM1, RHBDL3, PPP1R14B, RALA,
TOMM40L, ZNF552, CFLAR, KLF10, WIPI2, DLEU2, ELP6, ZNF554, NORAD, BEX3, PPM1B, PFAS, UBE3B, RAB6A, P4HB, MYO5A, FZD3, SLC2A9, HLA-J, G3BP2, C1RL, ATP10D, KIRREL1, LCLAT1, CLN3,
RAPH1, TRMT44, CALM1, BMPR2, BACE2, SEC24C, RFFL, BBS5, CCNE1, TSPAN3, ATP1B1, VCL, CTSS, SGPP2, LACTB2, ERO1A, MAP4K2, HLA-DOA, PRR13, MAPK14, PECR, FAM149B1, TNFSF9, UBE2E1, CACUL1,
ARHGEF18, DVL1, DPYSL2, SNX33, C3orf38, TMEM41A, CHAF1B, CASK, KIF26B, MORC2, KIAA0930, KIF2A, KLHDC10, ANKRD13A, FKBP14, MED10, HIF1A, MTHFSD, RAD54B, MZT2B, ABCA13, USP4, BIVM, DYNC2I1, PIP4K2A,
ADPGK, ZNF264, CSRP2, KLHL25, GUSBP15, RHBDL2, OAZ1, KLHL5, TPO, VDAC2, IFNAR1, MTG1, ZNF875, SPATA20, CEP104, WSB1, FAR1, BLNK, ATG4A, IL10RB, CASP2, UBE3C, RTCA, CCNO, FBXO7,
FEZ2, CDC50A, CHMP4B, MLPH, PLEKHA7, ARPP19, FAM114A1, CHORDC1, APMAP, WAPL, DYNLT2B, CFAP210, DUSP12, NMNAT1, PTPN11, VPS4B, L2HGDH, MAB21L4, HERC2P7, USP6NL, KRIT1, FAM86B2, LGMN, PRKCZ, COPS9,
HACD2, YIPF5, MTAP, NCBP2, TXNIP, GLS, PPP1R2, TMOD3, ANKLE2, UBQLN1, SLC20A2, JUND, PON2, YIF1A, RELL1, NPHP4, DNAH3, COX19, MMD, THAP10, RAB10, CCDC142, MTHFD1L, RAC2, LDAF1,
NIPSNAP3A, UBXN7, DSG2, ATP2B4, MMACHC, RNASEH1, CORO2A, SEMA4B, RHBDF2, SGK3, TRAF3, WDR7, CLIP4, HSP90AA1, PSMD3, CTPS1, H3-5, PLAC8, SNHG7, VPS41, UBE2D1, GBP3, MICOS10, RNF187, KCTD20,
RAB32, DNAJC10, ARHGAP1, COQ10A, SHROOM2, UNC13B, TNFSF12, IDI2, NUAK1, FAM117B, NEBL, MYO1B, TSKU, LRRC37BP1, ARL6IP1, LPIN2, SAXO2, FAM86C1P, TCEAL9, TSPYL5, NEDD4L, MAL, CCNYL1, CFHR3, MACC1,
RFC2, IFFO2, SLC29A3, PLEK2, ABCD4, PTP4A2, ARL5A, SEC62, SLC49A4, MARCHF6, DENND2C, FRYL, DSTN, MOB1A, PPT1, DHFR, UBA6, ADAM10, SACS, PRKCI, CYSLTR1, YWHAB, TNR, NPC2, SAMHD1,
HSPH1, NDUFAF8, PIGT, PPP1CB, DNAJC22, CAPN2, RIN3, LOC100133130, RPS6KB2, SYMPK, LAPTM4A, ABITRAM, RAP1B, ATP6V1H, ZBED4, PTPN1, HASPIN, APOBEC3G, TRNT1, CCNJ, PRKAB1, ZNF326, DPH2, SDHA, LOC100508226
